Gene list: BB-69-WN73_10uM
Species: Homo sapiens
Database: Harmonizome dataset NIBR DRUG-seq U2OS MoA Box Gene Expression Profiles
Description: Dose=10uM, [(3R)-1-[2-(1,2-oxazol-3-ylamino)-2-oxoethyl]-1-azoniabicyclo[2.2.2]octan-3-yl] 2-hydroxy-2,2-diphenylacetate, Muscarinic M3 Antagonists;Muscarinic M1 Antagonists;Muscarinic M2 Antagonists targeting CHRM3 (Novartis, 24748257)
Link: https://pubchem.ncbi.nlm.nih.gov/compound/24748257
Set type: drug perturbation
Association: gene-drug perturbation associations by differential expression of gene following drug perturbation
Measurement: gene expression by RNA-seq

Increased expression (19):
- LSM7 (LSM7 homolog, U6 small nuclear RNA and mRNA degradation associated)
- CD63 (CD63 molecule)
- TSPO (translocator protein)
- RPL31 (ribosomal protein L31)
- M6PR (mannose-6-phosphate receptor, cation dependent)
- TMEM147 (transmembrane protein 147)
- MYL2 (myosin light chain 2)
- S100A2 (S100 calcium binding protein A2)
- FAU (FAU ubiquitin like and ribosomal protein S30 fusion)
- SNU13 (small nuclear ribonucleoprotein 13)
- PSMA7 (proteasome 20S subunit alpha 7)
- S100A6 (S100 calcium binding protein A6)
- PSMB3 (proteasome 20S subunit beta 3)
- KRT81 (keratin 81)
- C19orf33 (chromosome 19 open reading frame 33)
- RHOG (ras homolog family member G)
- CLTA (clathrin light chain A)
- BATF (basic leucine zipper ATF-like transcription factor)
- UBC (ubiquitin C)

Decreased expression (3):
- PKM (pyruvate kinase M1/2)
- POTEF (POTE ankyrin domain family member F)
- PTGFRN (prostaglandin F2 receptor inhibitor)
